Organism: Homo sapiens
Source: BioGRID ORCS
Library: Brunello (human) (CRISPRn, knockout, Cas9)
Format: Pool, positive and negative selection
Genes scored: 19364
Analysis: MAGeCK-MLE
Study: Schneider WM (2020), PMID 33382968

Hits (172):
- DHX36: Z-score 7.94
- RIC1: Z-score 7.85
- TMEM106B: Z-score 7.73
- SLC35B2: Z-score 7.42
- TMEM41B: Z-score 7.09
- EXT2 (exostosin glycosyltransferase 2): Z-score 6.7
- EXTL3: Z-score 6.29
- B4GALT7: Z-score 6.28
- EXT1: Z-score 6.23
- RGP1: Z-score 6.04
- HS2ST1 (heparan sulfate 2-O-sulfotransferase 1): Z-score 5.85
- MED15: Z-score 5.73
- TM9SF3: Z-score 5.61
- GPHRA: Z-score 5.6
- VAC14: Z-score 5.58
- MED12: Z-score 5.5
- GPHRB: Z-score 5.44
- HMGCS1: Z-score 5.3
- MBTPS1: Z-score 5.25
- XYLT2: Z-score 5.25
- HSCB (HscB mitochondrial iron-sulfur cluster cochaperone): Z-score 5.1
- RTCB: Z-score 5.03
- CDIPT: Z-score 4.97
- COG4: Z-score 4.93
- B3GALT6: Z-score 4.88
- GDI2: Z-score 4.77
- MBTPS2: Z-score 4.77
- COG3: Z-score 4.73
- UBE3D: Z-score 4.72
- RAB6A: Z-score 4.67
- RPP21: Z-score 4.6
- TADA1: Z-score 4.52
- CMPK1: Z-score 4.38
- TMED10: Z-score 4.31
- JAGN1: Z-score 4.23
- TTC4: Z-score 4.2
- SNRNP40: Z-score 4.18
- TMED2: Z-score 4.1
- EXOC2: Z-score 4.01
- B3GAT3: Z-score 4
- BRAT1: Z-score 4
- SCAP (SREBF chaperone): Z-score 3.99
- COG2: Z-score 3.99
- TRMT61A: Z-score 3.98
- JTB: Z-score 3.94
- MED24: Z-score 3.93
- EP300: Z-score 3.89
- XPO5: Z-score 3.88
- NDST1: Z-score 3.88
- VRK1: Z-score 3.87
- MON2: Z-score 3.85
- CTSL: Z-score 3.78
- SAR1A: Z-score 3.75
- PPP2R2A: Z-score 3.71
- GTF3C6: Z-score 3.66
- CDX2: Z-score 3.64
- DOHH: Z-score 3.62
- TRIM28 (tripartite motif containing 28): Z-score 3.62
- SLC30A1: Z-score 3.61
- TAF6L: Z-score 3.56
- DDX1: Z-score 3.55
- COASY: Z-score 3.55
- LUC7L2: Z-score 3.48
- EGLN1: Z-score 3.48
- COG8 (component of oligomeric golgi complex 8): Z-score 3.47
- GIGYF2: Z-score 3.47
- EXOC1: Z-score 3.47
- DPH6 (diphthamine biosynthesis 6): Z-score 3.43
- MVK: Z-score 3.39
- DGCR8: Z-score 3.34
- PMVK: Z-score 3.33
- BMPR1A: Z-score 3.33
- DCPS: Z-score 3.32
- PYROXD1: Z-score 3.32
- GLCE: Z-score 3.31
- MED23 (mediator complex subunit 23): Z-score 3.3
- TOE1 (target of EGR1, exonuclease): Z-score 3.3
- CSNK2B: Z-score 3.29
- YRDC: Z-score 3.26
- TOM1: Z-score 3.26
- USO1: Z-score 3.25
- SAFB: Z-score 3.25
- TAF1B: Z-score 3.23
- TRMT5: Z-score 3.19
- SLC39A9: Z-score 3.18
- DHPS: Z-score 3.17
- VHL: Z-score 3.13
- ALG6: Z-score 3.13
- HNF4A: Z-score 3.12
- DOLK (dolichol kinase): Z-score 3.12
- EXOC4: Z-score 3.1
- TRMT6: Z-score 3.08
- CLEC16A: Z-score 3.07
- MTCH2: Z-score 3.05
- ACE2: Z-score 3.03
- ZFX (zinc finger protein X-linked): Z-score 3.03
- CENPO: Z-score 3.02
- GTF3C5 (general transcription factor IIIC subunit 5): Z-score 3
- DOLPP1: Z-score 1.91
- PSMC2: Z-score -2.24
- PLK4: Z-score -2.47
- EXOSC6: Z-score -2.49
- LSM2 (LSM2 homolog, U6 small nuclear RNA and mRNA degradation associated): Z-score -2.57
- CHMP6: Z-score -2.58
- MAP1LC3A: Z-score -2.62
- THOC3: Z-score -2.75
- ANKRD13D: Z-score -2.77
- ELL: Z-score -2.8
- TUBGCP3: Z-score -2.84
- TXN (thioredoxin): Z-score -2.87
- OIP5: Z-score -2.89
- AURKB: Z-score -2.91
- SEC13: Z-score -2.91
- PAXBP1: Z-score -2.94
- RUVBL1 (RuvB like AAA ATPase 1): Z-score -2.95
- URI1 (URI1 prefoldin like chaperone): Z-score -2.96
- UBE2N: Z-score -2.97
- PSMA4: Z-score -3
- VPS25 (vacuolar protein sorting 25 homolog): Z-score -3.01
- POLR2J: Z-score -3.01
- PRELID1: Z-score -3.02
- RHBDD2: Z-score -3.02
- TUBG1 (tubulin gamma 1): Z-score -3.03
- MEPCE: Z-score -3.05
- ANKRD20A1: Z-score -3.08
- LRP1: Z-score -3.1
- KDM2A: Z-score -3.1
- ATP5F1A: Z-score -3.1
- EIF2B2: Z-score -3.11
- FAU (FAU ubiquitin like and ribosomal protein S30 fusion): Z-score -3.12
- EIF2S3: Z-score -3.13
- RPL6: Z-score -3.15
- DAGLA: Z-score -3.16
- PELI3: Z-score -3.16
- RPS6: Z-score -3.17
- XAB2: Z-score -3.17
- DCTN2: Z-score -3.18
- HSPE1 (heat shock protein family E (Hsp10) member 1): Z-score -3.18
- SSRP1 (structure specific recognition protein 1): Z-score -3.19
- SRSF3: Z-score -3.19
- DAZAP2: Z-score -3.2
- TIMELESS: Z-score -3.23
- PGA3: Z-score -3.23
- ZNHIT2: Z-score -3.25
- RPL18A (ribosomal protein L18a): Z-score -3.25
- VPS28: Z-score -3.26
- UBL5: Z-score -3.29
- BCL2L1: Z-score -3.31
- AQR: Z-score -3.32
- EXOSC8: Z-score -3.32
- CCDC141: Z-score -3.32
- VDAC1: Z-score -3.35
- MMS22L: Z-score -3.35
- CEP192: Z-score -3.38
- SNRPD2: Z-score -3.38
- SBNO1: Z-score -3.42
- TOP2A: Z-score -3.46
- GOLGA6L1: Z-score -3.49
- MCM3: Z-score -3.55
- PLSCR1: Z-score -3.55
- LUC7L3: Z-score -3.56
- USP39: Z-score -3.59
- MRPS26 (mitochondrial ribosomal protein S26): Z-score -3.6
- POLR3H: Z-score -3.63
- ABHD15: Z-score -3.65
- GARS1: Z-score -3.7
- RBM39: Z-score -3.71
- MOSPD2: Z-score -3.79
- TRRAP: Z-score -3.81
- RBMX (RNA binding motif protein X-linked): Z-score -3.94
- MCM3AP: Z-score -3.97
- STARD3: Z-score -4.31

Screen: Increased/decreased resistance to virus in Huh-7.5, Virus: SARS-CoV-2  (Severe acute respiratory syndrome coronavirus 2)|33ºC 0.01 MOI
KO of genes with a positive z-score show enriched sgRNA levels in the presence of SARS-CoV-2, suggesting loss of the gene are confers resistance against viral-induced cell death|KO of genes with a negative z-score show depleted sgRNA levels in the presence of SARS-CoV-2, suggesting loss of the gene sensitizes cells to viral-induced cell death
Cells: Huh-7.5 (Huh-7 Cell)
Setup: Virus Exposure, 5 Days, Virus: SARS-CoV-2  (Severe acute respiratory syndrome coronavirus 2)|33ºC 0.01 MOI
Phenotype: response to virus
